Organism: Homo sapiens
Source: Enrichr library RNAseq Automatic GEO Signatures Human
Set type: genes differentially expressed between conditions of a GEO RNA-seq study

Up-regulated or higher (250):
RMI1 GSKIP AIF1L GTF2F2 LYSET LHFPL6 GMPS ETF1 SKA2 NCS1 URM1 ACER3 ARMC8 LYRM7 MRPL39 PAK1 STK24 CERS4 PARD6G OLFM1 MPP7 GOLIM4 EIF5A2 NMT2 RAB7A
VSIR TBC1D1 CKAP2 MTND1P23 GART CIP2A MARK3 HMGN1 PPP2CA IGF2BP2 SLC35A4 C9orf40 PFKL OTULINL MARK1 C14orf119 DPF1 LRRC3 ZNF219 LTBP4 GLCCI1 CENPK GTF3C5 STMN3 CACNA1E
LRP4 MLF1 PTTG1IP CEP63 NRM ANAPC13 ABHD10 IRX4 GFUS RABL3 MYNN ACSS1 SELENOT PAPOLA MAP3K13 HOXD8 MT1L TRMT10C KCNS3 NEO1 VRK1 NIPAL4 GINS2 THSD1 RPL22L1
YY1 KREMEN1 CTSV TDRD7 WDR55 DCUN1D1 RNASEH2B FBXO17 MSANTD3 TMEM263 UBA5 STK26 TGFBR1 IPO11 RPN1 DNAJB11 VPS26C GNAL TUBB4B MACROH2A2 SWAP70 UBE2G2 SEC62 MRPL3 F2R
GAL SAP30BP PROCR JMJD7 FMNL3 DIP2C RNF130 DHX36 C1orf21 PHAX EVL FEZ1 RUVBL1 RECQL GTF3A NXPE3 SEPTIN6 TSPAN33 RNF7 TOMM70 RNF13 HOMER2 GALNT14 SOBP GCNT1
CINP ATPSCKMT TSPAN17 FGFR2 DDB2 CCND2 GATD3 ITGB2 RFLNB EGR1 MIMS2 MOCS2 TOR1A TRPC1 CRIP2 PBX3 B4GALT4 SLC71A2 SYK BAIAP2L2 MAPKAP1 FOXD1 DONSON PLPBP QNG1
CBR1 MRPS6 PFDN1 ERCC1 MTA1 ATP2C1 PDPN RPL39L RMI2 ZC3H13 RYR1 TBC1D9 IFNAR1 GNG10 PSMD2 TUBA1A NEMP2 ZBED2 AP2M1 PPP2R2C ZBTB26 STXBP1 ECI2 PRNP GDF11
BLVRB SNTA1 MRC2 SUMO3 KBTBD6 UMPS MEIS3 SIRPA SLFN13 EIF2A FBXL2 BDKRB2 SMC2 KLC1 NTN1 XRCC3 RMP64 HACD1 SH3BP1 TRIML2 NIPSNAP3A COL18A1 ECT2 ITM2B PLEK2
DUOXA1 IL1RAP MRRF IFT80 WWTR1 TCF19 SIVA1 MED12L WDR5B LRP3 UIMC1 SMC4 CENPP ACAD9 NIBAN2 IFT57 AKT1 PPP6C ORAI2 VOPP1 TRA2B RP11-404P21.9 ANXA1 PINLYP GK
WDR53 DKK3 SENP2 MIX23 ARHGEF40 PRKCB IL11 B9D1 OPA1 ACTL6A APP PPP2R5C SLC25A46 EDARADD B4GALNT4 NAT1 GPR137B HMGB1 GLRX5 POGLUT3 SPATA13 EDA CHAF1B TP53I11 SORCS2

Down-regulated or lower (250):
ABCB10, ABCC2, ABCD3, ABCG2, ABTB2, ACSL1, ADGRL2, AHCYL1, AKIRIN1, AMOT, ANGPT1, ANKRD1, ANKRD22, ANOS1, ARHGAP24, ARHGEF26, ARK2C, ATP1B1, ATP2C2, ATP8B1, BCL2L11, BTN3A3, C12orf75, C1S, C3orf36,
CABLES1, CAPN2, CASP10, CC2D1B, CCDC88C, CCL28, CD74, CDC73, CDK14, CERS2, CHD1L, CLCC1, CNKSR3, CNN3, COBL, COG2, COL16A1, COL9A2, COPA, COQ8A, CPPED1, CRACDL, CRISPLD2, CRTC2, CSDE1,
CTSO, CUL9, CYP4X1, DARS2, DCN, DDOST, DENND2B, DFFB, DIXDC1, DPYD, DPYSL2, DSEL, DSTYK, ECHDC2, EDIL3, EFEMP1, EHF, EIF2D, EMC1, ENAH, ENOX1, EPHX1, EPRS1, EPS8, ERI3,
ETV6, EXOC8, FAAH2, FGL1, FHOD3, FNBP1L, FOCAD, FUCA2, GALNT6, GATA3, GBA1, GCLM, GDPD3, GFOD3P, GGT5, GLMP, GLRX2, GNB1, GNB4, GNPAT, GPBP1L1, GPR37, GRB10, HACD4, HDAC1,
HEXA, HIVEP3, HLA-DQB1, HLA-DRA, HLA-DRB1, HP1BP3, HPDL, IARS2, IFI16, IGF2BP3, IL1R2, IL22RA2, INHBB, KCTD3, KLHL5, KPNA6, KRT8, KRT81, KRT86, KRT87P, KYNU, LGALS3BP, LIMCH1, LRRC41, LRRC8B,
MAN1A1, MAP2, MAPKAPK2, ME2, MED24, MEF2D, MGAT4A, MIA3, MIGA1, MILR1, MOCOS, MOV10, MPZL1, MYO6, NAV2, NCSTN, NECTIN3, NEDD9, NRDC, NSUN4, NUP133, ODF2L, OPN3, OSBP2, PAFAH2,
PAPPA, PCDH9, PDGFC, PDZK1IP1, PI4KB, PIK3R3, PLD5, PLOD1, PLPP3, PLXDC2, POMT1, PPP2R5A, PRDX6, PRMT6, PRUNE1, PSEN2, PSTPIP2, PTGER2, QRFPR, RAB3GAP2, RBM47, RERE, RNF115, RNLS, RO60,
ROR1, RPRD1A, RPS6KA2, RTN1, RYR2, SDR42E1, SELENOF, SEMA3A, SETDB1, SFRP1, SH3BGRL2, SH3RF3, SIKE1, SLC25A24, SLC39A6, SLC39A8, SLC44A5, SLC71A1, SLC9A7, SLCO2A1, SLIT2, SOX13, SPON2, SPRY2, SPTLC3,
STAT3, STXBP3, SUSD2, SVIL, SYNM, SYTL2, TADA1, TARBP1, TBCE, TFCP2, TFCP2L1, TGM1, THRB, TIMP3, TJP2, TLCD1, TLR2, TLR4, TMEM144, TMEM164, TMEM62, TMEM63A, TMT1A, TNFRSF21, TNIK,
TOMM20, TOR1AIP2, TPCN1, TPD52, TPR, TRIB2, TRIM38, TRPV6, TSTD1, TTC22, UBE2D4, UBE4B, UBQLN4, UCHL5, UFC1, UGT1A6, USP21, USP33, VAV3, VDAC1P8, VNN1, YY1AP1, ZMIZ2, ZNF496, ZNF91

Gene list: Ier5 Required Notch-Mediated Induction GSE156487 1
Study: GSE156487
